# Tex10 Coordinates Super-Enhancer Pluripotency GSE66734 1

Organism: Mus musculus
Source: Enrichr library RNAseq Automatic GEO Signatures Mouse
Set type: genes differentially expressed between conditions of a GEO RNA-seq study

Up-regulated or higher (250):
Rap2b, Gm21542, Alyreffm4, Serpine1, Rpia, Tdpoz3, RP24-351P7.8, Pafah2, GM21293, Limch1, Dgka, Slc5a1, Ssc5d, Upf2, Gm21033, S100a6, Card10, Pmaip1, Gpx3, Or51ab3, Spopfm3, Gm4782, Gm16478, Slc30a2, Rb1,
Arhgef26, Gaa, Psrc1, Slc25a20, Anxa3, Alyreffm13, St14, Ptk2b, Slc4a11, Cyld, Lamb3, Krt8, Zscan4d, Acad11, Zscan4e, Fam124a, Tap1, Gm17131, GM17615, Eif1ad6, Obox4-ps28, Limk2, Eif4a3l1, Mdm2, Gsto1,
Mmrn2, Anxa1, Slc38a6, Eif1ad10, Dhtkd1, Dcdc2c, Matn1, Rec8, Abhd4, Parp10, Klhl26, Ephx1, Pierce1, Noct, Eif1ad8, Mxd4, Gm7104, Tmem19, Gask1b, Tdpoz8, Serinc5, Plk2, AC149090.1, Itgb4, Arap2,
Map3k9, Pid1, Klf6, Mcm3ap, Cpne2, Pramel49, Gpn3, Spopfm2, Slc12a4, Gpat3, Erbb3, Fgfbp1, Amotl2, Pramel18, Eps8l2, Galnt6, Csrp1, Tmem43, Bloc1s2, Fbxw7, Gm37102, Zscan4c, Cdc42bpg, Gm3052, Zscan4f,
Lrrfip1, Bbs7, Adrb3, Ptpn14, Eif1ad15, Gm43540, D630023F18Rik, Gm4971, Sord, Rab23, Pramel31, Fbxw9, Cyyr1, Cald1, Ccn2, Ptp4a3, Eif1ad3, Plekhg1, Trp53inp1, Nodal, Pramel36, Synm, Fam107b, Tmem92, Cdh3,
Zscan4a, Usp17lc, Vwa5a, Apol8, Igdcc4, Eng, Tmtc3, Cnga3, Tfap2c, Rtkn, Zscan4b, Tmc5, Tpm1, Dcxr, Zfp28, Arap1, Sdc4, Cpne1, Usp17le, Alyreffm14, Neurod1, Slc4a8, Hmcn2, Nlrp9b, Id2,
Usp17la, Arhgef4, Btbd19, Gm21037, Cd109, Gm15280, Slmap, Serpine2, Eif1ad7, Ddit4, Mvp, Sfn, Papss1, Pramel19, Tcstv2b, Mbnl2, Cd55, Ano3, Nectin4, AF067061, Prrg4, Pm20d1, Gm13135, Tmem72, Mcam,
Zfp365, Eif1ad13, Tcte2, Aldh1l1, Plod2, Alyreffm5, AC182748.3, Lpar6, Gm45038, Dusp3, Ddr1, Ptprt, Ercc5, Gm42927, Peg10, Usp17lb, Man2b1, Plin2, Btg2, Tnfrsf22, Phlda1, Scamp1, Jag2, Irs2, Gm13034,
Serinc3, Inppl1, Ada, Arhgef5, Srgap2, Trim7, AC140365.1, Ddit4l, Gm5989, Eif1ad19, Ttll6, Reg2, Tek, Perp, Alyreffm17, GM10800, Zbtb7b, Ahnak2, Gm13722, Wdr35, Eif4a3l2, Lpin1, Meioc, Gm7972, Sgsm3,
Ripk4, Ctr9, AC133095.2, Gm12183, Susd6, Trp73, Gm8038, Atosa, Krt19, Hmox1, Camsap3, Gm7957, Cd80, Gm10653, Slc26a2, Krt18, Ccn1, Cdkn1a, Lgals4, Nr3c1, Dffb, Alyreffm15, Obox4-ps27, Tbc1d8, Alyreffm16

Down-regulated or lower (250):
Adgrl1, Gldc, Spc24, Gk5, Mthfd1l, Etv4, Slc39a6, Nt5dc2, Tcl1, Chaf1b, Enox1, Plk1, Tuba1b, Nudc, Enah, Hap1, Inhbb, Shmt1, Gsr, Fgf4, Gpd2, Wdr77, Rpl3-ps1, Rcc1, Bzw2,
Pclaf, Fzd5, Anp32a, Ybx3, Mtss1, Ina, Mov10, Rcor2, Pald1, Nacc1, Prdx2, Hmga1, Emb, Nr0b1, Ldlr, Rpp25, Tns3, Sall1, B4galnt4, Get1, L1td1, Aldoa, Sms, Ldha, Zfp280c,
Msmo1, Hmces, Eras, Psmd1, Psmd3, Nf2, Tpi1, Nasp, Map1a, Gfpt2, Stmn2, Anp32e, Rpl22l1, Foxd3, Hk2, Uhrf1, Actl6a, Abcc4, Cripto, Tubb3, Ccnd1, Spp1, Gemin5, Pebp1, Nup210,
Nono, Lap3, Lrrc2, G3bp2, Pfas, Dipk2a, Epop, E2f4, Isyna1, Vdac1, Nynrin, Atp2a2, Tfdp1, Atic, Igf2bp3, Rcc2, Hspa4, Tk1, Pax6, Impa2, Ssrp1, Lyar, Cdca7, Hspd1, Jade2,
Znrd2, Insig1, Slc25a5, Nop2, Notum, Fkbp4, Cobl, Zfp459, Phgdh, Mat2a, Dctd, Snu13, Tubb5, Stip1, Zic5, Nav1, Mthfd2, Slc16a1, Mcm10, Pcna, Gnptab, Nop10, Gcat, Rrp1b, Sod2,
Lmnb1, Lgr4, Tcf7l1, Ung, Dcp2, Ier2, Ssbp4, Rcn1, Coro2b, Trh, Zfp428, Tead2, Gm15387, Apobec3, Nfib, Sephs1, Ptch1, Pitpnc1, Ahcyl, Spry4, Lama1, Acaca, Tkt, Agtrap, Pola2,
Pdzd4, Myrf, Hmga1b, Sfrp1, Igf2bp2, Cbx6, Bend3, Thop1, H2az1, Vars1, Zfp280b, Slc16a3, Dazap1, E2f8, Mtcl3, Mybl2, Fasn, Ly75, Srm, Parp1, Lefty2, Scd1, Lmtk2, Ark2c, Ly6e,
Aurkb, Hspa5, Set, Tubb2b, Kars1, Ccne1, Hck, Timcc, Pycr2, Zic2, Fam169a, Trps1, Slc7a6, Slc25a13, Ccnd3, Itpk1, Tuba4a, Aldh9a1, Dido1, Tle5, Smchd1, Npm3, Slc29a1, Ppa1, Tyro3,
Syce2, E2f3, Bri3bp, Nap1l1, Klhl13, Dpf1, Jpt1, Bahcc1, H2-M5, Slc7a3, Fzd7, Sigmar1, Tex10, Pgk1, Fryl, Kpnb1, Top2a, Ak2, Gbx2, Trim28, Usp10, Pabpc4, Pfkp, Hsph1, Mdk,
Adissp, Cdc6, Tcof1, Camkv, Fkbp5, Acot7, Sinhcaf, Hsp90b1, Notch4, Cyp51, Got2, Scd2, Tenm3, Shmt2, Psat1, Fhod3, Ppm1g, Dlgap3, Prdm14, Gli2, Akap12, Socs2, Mras, Nipsnap1, Dmtn

Study: GSE66734
